# LJP007 HT29 24H-dinaciclib-1.11

Organism: Homo sapiens
Source: Enrichr library LINCS L1000 Chem Pert
Set type: genes differentially expressed after treatment with a drug or compound
Resource: https://clue.io/

Up-regulated or higher (130):
ALDH5A1, CSRP2, LOX, NIBAN1, TRA2A, PRAME, CILP, EGFL6, MXRA7, TCEAL9, ID2, ZFPM2, MEIS1, EGR1, IFITM1, DST, VAMP7, CERS6, TUBA1A, GRN, ZSCAN18, MT1F, JUNB, DUSP1, SMYD3,
CTSL, TFPI2, SOCS3, COL11A1, ECM1, DYNLT3, ENO2, NDUFA1, PSPH, CXCL10, DEFB1, MDFIC, NR3C1, EPHX1, NTS, ATP2B4, CKB, IRX5, NETO2, IER3, SFRP4, COL5A2, ATP6V1D, CCN2, GPNMB,
GULP1, DUSP10, IDS, PROS1, SERPING1, GPM6A, NR4A1, FOSB, SAT1, LAPTM4B, PDGFRA, CADM1, GUK1, APOA2, MXI1, EFHD1, CHAC1, PSMB9, TCF4, UGP2, KCNMA1, ADAMTS1, UCHL1, STC1, COL3A1,
PLSCR3, PPT1, SCP2, CTSV, ANOS1, RASGRP1, JUN, FOS, VTCN1, RPS5, KCNS3, BACE2, ASPN, COL6A1, CBS, ERBB4, NUPR1, SLC34A2, SEL1L3, CETN2, IGFBP7, STC2, CITED2, ATF3, WFDC2,
SNX10, SDC2, LYN, LRRC17, BCHE, ATXN1, NQO2, RGS16, VWA5A, TTC3, NR4A2, CLEC2B, CLU, BEX3, GNG10, ANKRD36B, NDUFB2, CHI3L1, ADD3, CCN1, LTBP1, GADD45B, RBP1, LDOC1, ITPR1,
SLC2A3, HGF, FOLR1, HLA-DQA1, METRN

Down-regulated or lower (100):
- SMAD3 (SMAD family member 3)
- DCK (deoxycytidine kinase)
- HMGB2 (high mobility group box 2)
- RAE1 (ribonucleic acid export 1)
- PLEC (plectin)
- MARCKS (myristoylated alanine rich protein kinase C substrate)
- HSPA8 (heat shock protein family A (Hsp70) member 8)
- PIP4K2B (phosphatidylinositol-5-phosphate 4-kinase type 2 beta)
- KLK6 (kallikrein related peptidase 6)
- AKR1B10 (aldo-keto reductase family 1 member B10)
- PXMP2 (peroxisomal membrane protein 2)
- TM9SF3 (transmembrane 9 superfamily member 3)
- ERBB2 (erb-b2 receptor tyrosine kinase 2)
- AATF (apoptosis antagonizing transcription factor)
- GUSBP11 (GUSB pseudogene 11)
- JCHAIN (joining chain of multimeric IgA and IgM)
- HLA-DPA1 (major histocompatibility complex, class II, DP alpha 1)
- KLF5 (KLF transcription factor 5)
- BLCAP (BLCAP apoptosis inducing factor)
- CCT5 (chaperonin containing TCP1 subunit 5)
- POU2AF1 (POU class 2 homeobox associating factor 1)
- NR2F2 (nuclear receptor subfamily 2 group F member 2)
- CDC42EP3 (CDC42 effector protein 3)
- FCGBP (Fc gamma binding protein)
- SLC35F2 (solute carrier family 35 member F2)
- SERPINB5 (serpin family B member 5)
- HMGCS1 (3-hydroxy-3-methylglutaryl-CoA synthase 1)
- TGFBR2 (transforming growth factor beta receptor 2)
- USP22 (ubiquitin specific peptidase 22)
- LTF (lactotransferrin)
- AKAP1 (A-kinase anchoring protein 1)
- MAP3K4 (mitogen-activated protein kinase kinase kinase 4)
- SRSF5 (serine and arginine rich splicing factor 5)
- PUF60 (poly(U) binding splicing factor 60)
- ABCF3 (ATP binding cassette subfamily F member 3)
- CEACAM7 (CEA cell adhesion molecule 7)
- NOP56 (NOP56 ribonucleoprotein)
- SRSF1 (serine and arginine rich splicing factor 1)
- ITGA6 (integrin subunit alpha 6)
- IGF2BP3 (insulin like growth factor 2 mRNA binding protein 3)
- TIMM9 (translocase of inner mitochondrial membrane 9)
- LASP1 (LIM and SH3 protein 1)
- UBE2I (ubiquitin conjugating enzyme E2 I)
- FBL (fibrillarin rRNA 2'-O-methyltransferase)
- PTPRN2 (protein tyrosine phosphatase receptor type N2)
- PDS5B (PDS5 cohesin associated factor B)
- FERMT1 (FERM domain containing kindlin 1)
- KRT14 (keratin 14)
- CLTC (clathrin heavy chain)
- NEFH (neurofilament heavy chain)
- TOMM70 (translocase of outer mitochondrial membrane 70)
- TXLNA (taxilin alpha)
- ATP1B1 (ATPase Na+/K+ transporting subunit beta 1)
- NOC3L (NOC3 like DNA replication regulator)
- XBP1 (X-box binding protein 1)
- SPINK1 (serine peptidase inhibitor Kazal type 1)
- ADGRG2 (adhesion G protein-coupled receptor G2)
- SOX4 (SRY-box transcription factor 4)
- CEACAM5 (CEA cell adhesion molecule 5)
- NUP62 (nucleoporin 62)
- S100A7 (S100 calcium binding protein A7)
- GPX2 (glutathione peroxidase 2)
- TCERG1 (transcription elongation regulator 1)
- USP1 (ubiquitin specific peptidase 1)
- PCNA (proliferating cell nuclear antigen)
- SFN (stratifin)
- CCNA2 (cyclin A2)
- S100A8 (S100 calcium binding protein A8)
- CDC20 (cell division cycle 20)
- VPS28 (VPS28 subunit of ESCRT-I)
- MALL (mal, T cell differentiation protein like)
- S100P (S100 calcium binding protein P)
- HOXA10 (homeobox A10)
- TRIM29 (tripartite motif containing 29)
- OPN3 (opsin 3)
- MELK (maternal embryonic leucine zipper kinase)
- RNPS1 (RNA binding protein with serine rich domain 1)
- TP53 (tumor protein p53)
- IGHM (immunoglobulin heavy constant mu)
- DNTTIP2 (deoxynucleotidyltransferase terminal interacting protein 2)
- ALDH1A1 (aldehyde dehydrogenase 1 family member A1)
- DUSP7 (dual specificity phosphatase 7)
- SUV39H1 (SUV39H1 histone lysine methyltransferase)
- SLC12A2 (solute carrier family 12 member 2)
- PLK1 (polo like kinase 1)
- PSMD11 (proteasome 26S subunit, non-ATPase 11)
- CSNK1D (casein kinase 1 delta)
- HPGD (15-hydroxyprostaglandin dehydrogenase)
- SOX9 (SRY-box transcription factor 9)
- CCND1 (cyclin D1)
- MKI67 (marker of proliferation Ki-67)
- EIF1AX (eukaryotic translation initiation factor 1A X-linked)
- IGFBP4 (insulin like growth factor binding protein 4)
- MAT2A (methionine adenosyltransferase 2A)
- GRWD1 (glutamate rich WD repeat containing 1)
- S100A9 (S100 calcium binding protein A9)
- DKK1 (dickkopf Wnt signaling pathway inhibitor 1)
- CCNB2 (cyclin B2)
- RAPGEF2 (Rap guanine nucleotide exchange factor 2)
- SASH3 (SAM and SH3 domain containing 3)
